Gene set: CB-59-ZX97_0.01uM
Species: Homo sapiens
Database: Harmonizome dataset NIBR DRUG-seq U2OS MoA Box Gene Expression Profiles
Description: Dose=0.01uM (Novartis)
Set type: drug perturbation
Association: gene-drug perturbation associations by differential expression of gene following drug perturbation
Measurement: gene expression by RNA-seq

Increased expression (3):
LGALS1, LSM7, NDUFS4

Decreased expression (3):
- TOR1B (torsin family 1 member B)
- CTSB (cathepsin B)
- GPC4 (glypican 4)
